# ADH1C

Organism: Homo sapiens
Source: Harmonizome dataset LINCS L1000 CMAP CRISPR Knockout Consensus Signatures
Set type: gene perturbation
Association: gene-gene associations by differential expression of gene A following perturbation of gene B
Measurement: gene expression by L1000 assay

Increased expression (249):
LSM5, ANPEP, LY96, XCL1, PCNA, FGFR2, CD40, LYZ, SOCS1, ARNT2, TMEM176B, SULT1C2, HCRT, PDZK1IP1, SLC30A1, CXCL9, NIBAN1, FKBP4, CA2, VNN1, TPPP3, NEFH, TBC1D9, SLC25A46, PRKCI,
CFB, CSF2RB, UCP2, ZBTB18, CPB1, SAMSN1, TMEM176A, SCGB1D2, NELL2, PFDN4, ALOX5, ALDH2, NIT1, SERPINA1, IL32, MICU2, S100A12, PLIN2, SGK1, IDO1, BCAT2, DAXX, KRT23, COXFA4, TM4SF4,
RAPGEF5, MSMB, COL1A2, CTSH, SPON2, CHAC1, LGALS2, VEGFA, FCER1A, TXNDC9, BIRC3, BGN, LST1, NPL, SLC3A1, HBD, ALDOB, BID, AZGP1, NMU, RNF19B, SLC6A8, LY75, RTN1, MAGEA3,
TYMP, GSTA1, CCT6A, MAD2L1, NTS, PSPH, SLC7A8, RNF6, FCER1G, TESK1, UROD, PLP2, RTN2, CYTIP, HSPA6, VCAM1, ARG1, MNDA, AHSP, IL7R, GPNMB, TRIM8, RGS3, DEPTOR, ABCC4,
GPRC5B, MEST, STC1, HPN, FZD1, ISYNA1, FGFR3, CBX3, RPS17, PDLIM4, CASP10, TFR2, OLFML2B, PF4, CHST2, CLGN, FZD10, POLR1D, LTF, CLC, ORC4, HIC2, STAG2, ZMYM2, ANXA4,
WT1, PLA1A, ENPP2, ERI2, GALC, LCN2, GNLY, ACSL1, ACP5, NAT1, ZFAND1, NKG7, CCR2, EXT1, NFE2L3, RARRES2, CXCR4, MBNL1, TIMM9, KLF11, PDZK1, MDK, C1QB, RETREG1, CCL20,
TYROBP, TMEM70, F5, TNFAIP6, SUN1, ORC1, CYBRD1, SLCO4C1, VWF, HOXD1, MAGEA4, ARG2, BMP2K, BRD4, GMPR, SUPV3L1, RASGRP1, PXDC1, PLXNB2, HOXB2, MINK1, SLBP, PPP1R16B, LRP2, DYNLT3,
LPAR6, CD86, REC8, PANK2, ACD, TNFSF13B, RUNX3, SEC63, CAPZA2, AZF1, CAMSAP2, PLA2G4A, GPATCH2, CENPU, GRK5, CHI3L1, TRIB3, EIF1AY, PPBP, PLBD1, TNFRSF25, HSPH1, TMSB15A, C1orf54, EVI2A,
DCHS1, CCNE2, DEGS1, GBA1LP, APOB, MMP2, TIMP1, TM9SF3, RNF115, PLAAT3, MAGOHB, TGFB1, PLVAP, FKBP9, PRIM1, STEAP3, SLC35F2, PCDH17, ENTPD1, COL3A1, TEAD4, SLC2A1, TARP, CYP4B1, SLC38A1,
PRKAR2B, BAG3, KLK10, RNF138, TUBA4A, PTPN3, CCL19, XK, MGAM, HMGCS2, NINJ2, KHK, RMDN1, ENPEP, PKP4, RNF5, CALML4, TWF1, RAP2A, NPY1R, PDE4A, CERK, RAD51AP1, ZNF267

Decreased expression (249):
GNAS, KRT7, ID3, ADH1B, GUSBP3, ACTA2, ABCA8, S100A10, CDC42, DKK1, TENT5A, SRPX, AREG, TGFBR3, TIMP3, PLA2G2A, PEG10, AGR2, HOPX, RAB25, FN1, NPIPB3, ALDH1A3, LCP1, IFI27,
LIPG, OAS1, RHOBTB3, BAALC, FMO2, ERAP2, LAMB1, SRPX2, OPHN1, MBOAT7, COLEC12, LEFTY1, OAS3, PLP1, IFI44L, NEBL, RHOA, EMP1, KRT19, ACTG2, FGFBP1, FHL1, DLST, TCF4, DHRS2,
MAP2K6, DSP, SATB2, BST2, CEACAM6, THBS1, ALDH3A2, COG5, EDN3, CASP2, GLTP, ANXA6, PAPSS2, MGP, ATP6V0E2, GPRC5A, UBE2G2, TACC1, RCAN1, S100A7, TSPAN13, MALL, SERPINB6, CLDN8, MYH11,
GTF2H2B, RAB11FIP1, ARL6IP5, GPX3, CCNA2, SLC26A2, SET, PALLD, CLCA4, POLR2D, COL4A6, EFEMP1, AKR1B10, CTNNB1, MLXIP, ASCL1, COL9A3, RXYLT1, RIOX2, LMO3, ANP32A, TFPI, ZNF652, MATN2, RNPS1,
EIF5A, FABP4, PFKP, FAM30A, ST14, ADAM10, RBBP4, CD59, IFI6, EIF2S3, CKAP4, PBX3, SPARC, PLIN3, CERT1, AQP4, TRMT2B, LAMB3, IFIT1, TUBB2A, CD99, C1QTNF3, COG7, FABP7, LPIN1,
CDC42SE1, HNRNPL, ASPH, GMDS, PIK3R1, MS4A12, CNTN1, TCTN2, PRKAG2, TCIM, PJA2, BAMBI, AP1S2, KAT6A, PDGFRA, PCYOX1, MOXD1, PEBP1, U2AF1, H1-10, HOXA5, ITM2A, ACP6, TUBB2B, HACD1,
PMP2, ALDH9A1, CEACAM1, TIMP4, SCAMP1, ANXA2P2, SOX11, PEG3, PHACTR4, CDA, PLCE1, TSPAN6, NPM1, MX1, PRMT1, CRK, ZFP36L2, TRIM16, PDIA6, TNFRSF10B, SFRP1, ARHGEF6, GPD1L, DMTF1, TMED9,
HLA-B, PITX1, ATP2B4, CAPNS1, SEPTIN6, SCD5, S100A2, NRN1, HNRNPAB, EHBP1, HERC6, DDX21, SRSF5, TSPAN3, ME2, SSR3, LRBA, VIM, C3, BMERB1, ARHGAP15, MBD2, PGAM1, CEACAM7, AP3B1,
VPS35, RPS14P3, TUBA1A, KCNAB2, NELFCD, HMGN1, APOD, FLNA, UBE2L6, TMEM164, TTC3, VLDLR, PDE3B, TP53I3, B4GALT6, PCYOX1L, CTSZ, XPO7, NETO2, PTGIS, PITX3, GPATCH8, PI3, ODAM, RANBP9,
PNMA2, SEMA3C, SEC61A1, FZD3, S100A14, CLDN4, BSPRY, NT5C2, SLC5A6, SLC2A10, COL4A5, IGFBP6, SLC25A3, KLF6, LITAF, PLSCR4, AHCYL1, KCNN4, AKIRIN1, TBC1D1, BZW2, AXL, GPM6A, FKBP11

Link: https://ncbi.nlm.nih.gov/gene/126
